Organism: Homo sapiens
Source: Enrichr library LINCS L1000 Chem Pert Consensus Sigs
Set type: genes differentially expressed after treatment with a drug or compound
Resource: https://maayanlab.cloud/sigcom-lincs/#/Download

Up-regulated or higher (248):
CAV1, DNMT3B, NETO2, SCAMP4, RANBP1, ATP10B, RNF24, MME, TRPV2, PLBD1, MCAM, FGFBP1, BPHL, TNFSF10, MYBL1, SEMA3F, SFRP1, ABL1, MT1HL1, REG1A, EIF1AY, SLC43A3, COL6A1, GALNT6, MYBL2,
MAGEA6, LGALS9, DIRAS3, NTS, CHST2, ALPK3, CD48, ITPR3, IVNS1ABP, UPP1, LCN2, MCM4, NUDT9, MT1G, PLA2G4A, FHOD3, GATAD2A, DEFA6, SOX13, SLC39A8, CHRDL1, TEAD4, FGFR3, EFNB3, HMG20B,
MMP7, MUC4, SYNM, ICAM2, HELLS, CRYBG1, TENT4A, GMPR, CREB3L2, IPO9, CSGALNACT1, TGFBR3, PIK3CD, REG1B, GDF3, ZNF395, SLC39A14, FRZB, ATIC, NMU, EFNA5, ARHGAP32, KLK8, CRABP1, ADGRG2,
MT1H, TMEM223, ACD, GCNT3, LPAR6, CX3CL1, SPP1, DNTT, TCN1, ANGPTL2, CDCP1, CA6, NXN, CFI, ORM1, DGAT1, SF3B4, CD53, SOCS1, MT1M, CLDN5, PXDN, SCUBE2, IL15RA, DKC1,
FXYD5, DENND1B, HACD3, SOX10, MINK1, RPS4Y1, MT1X, IL18R1, KDM5D, CDC7, TGFB1I1, VWF, SOAT1, RRS1, KIT, ARMCX3, DMBT1, PIEZO1, NLRP2, PITPNC1, TREM2, MDFIC, AMPD1, COL15A1, INAVA,
ABCG2, FCGR3B, PTP4A3, PCSK1N, PYCARD, HS2ST1, S100A7, SH3GLB1, DPP4, PFKFB3, ETV5, RAD51AP1, MAT2A, HERC5, ERAP1, SLC5A1, MX2, DEFA5, DHRS9, IL18RAP, MDK, FCGBP, COL6A2, PLAC8, IL7R,
MAGEA12, TPBG, CD93, NRIP3, FEN1, GRK5, ALDH1A2, LAPTM4B, TUBG1, ZNF586, UGP2, KHSRP, EPHB2, MCM6, GAS2, DHRS2, JPT1, PAK1, GUSB, DTL, ARNT2, FABP6, ADGRG1, SCARA3, MT1F,
BCAP31, KIF18B, CD74, EIF5A, CD40, RALB, BATF3, LPCAT1, CSRP2, DUSP5, CASP1, CISH, OLFM4, NFKB2, MT1E, TRIB2, MAGEA3, PLAU, SORBS3, GNG7, FGFR1, COL1A2, PFAS, DCHS1, PARP2,
AKR1B1, SEZ6L2, HOXB7, IFRD2, WNT5B, LYPD1, CD300A, DPEP1, IFITM2, ID4, PTBP1, TUBA4A, CCL20, GPRC5B, TKTL1, NES, CACYBP, BCHE, REG3A, KYNU, FSCN1, LRP4, KCTD14, IFITM1, VWA5A,
MGLL, TUBB2A, TGFB1, PDE4A, PCSK5, PROM1, PDLIM4, RNF144A, SDC1, PDZK1IP1, RAB15, STAT4, PLIN2, CASP10, RRM2, DUOX2, SAMD4A, PIMREG, CTNND1, NSG1, LPL, SRC, GAD1

Down-regulated or lower (240):
PRNP, S100A10, MLF1, MYB, CDKN1A, PFDN4, EGR2, PMAIP1, RAB1A, CST3, TOX3, RAB40B, EPB41L4B, CXCR5, KRT18, GULP1, EREG, C1QA, KCNE4, GTF2H5, KCTD12, BUD31, CXCL13, SERPINI1, MRPS16,
TLR4, IGFBP2, RNF141, STK39, ATP5IF1, BCAS4, DACH1, PDE4DIP, ME1, SERINC1, PERP, ZNHIT1, CCDC88A, ASPN, SMPDL3A, RIT1, KMT5B, ZKSCAN1, PTGDS, CALD1, CHCHD7, COX7B, ZMAT3, SHTN1, CPA3,
DNAJC12, ITGAV, CD14, DSP, FIS1, AKAP8L, RND3, NUPR1, SQLE, RGS2, UBE2D1, TMEM47, FUCA1, SCAMP1, IFI27, HMGCS2, HACD1, F13A1, MAB21L1, ESR1, ITGAE, SELENOP, FAP, REPS2, EVI5,
SCD5, ATP5MF, MS4A6A, MAF, AOPEP, P2RX5, BEX1, BASP1, PDCD4, SLC16A4, BLNK, RGS1, UBL3, PFN2, DAB2, ARB2A, GRIA2, RELB, YPEL5, EGR3, ITGBL1, ALDOA, PLK2, ODC1, MTX2,
RPS27L, AKAP7, DCN, ABCG1, AHR, PRKCZ, CYP39A1, GGNBP2, P2RY13, CKS2, TFEC, PRR16, THBS1, WSB2, MARCKS, SHOC2, SCARB2, ISCU, NEBL, STC2, SH3YL1, ADAM28, SIX1, DMXL2, MEIS1,
CXCL9, PDGFC, TOB1, DDAH1, SUCLG2, KLF4, ATP6V1C1, SPINK1, CCR1, F5, CCL19, PRSS3, SLK, SLC31A2, AREG, EHF, LRP2, RASA4, ZSCAN31, ARL6IP5, MAFB, KIF5B, EMP1, LRBA, CLEC7A,
CST7, ICA1, CCNG2, LMNA, KLF9, HGF, SLC14A1, CMTM6, DKK1, TCAF1, LUM, HSBP1, ATXN1, CLEC1B, S100A2, PCLO, AK1, ARPP19, PHACTR2, WIPI1, NUAK1, NNMT, SLC16A6, TSC22D1, SCD,
TCF4, ACOT13, HNMT, ZNF165, EPHA3, NDUFB1, NPY, PAPSS2, KBTBD11, MBP, LEPR, SOX9, GSTA4, MPC1, IL13RA2, STOM, PGD, SLC44A4, LIMCH1, RASGRP3, NTRK2, FAS, WASHC3, S100A14, GASK1B,
GNAI1, ATP8A1, MAP3K5, RIN2, TSPAN5, RGS4, DSE, CYFIP2, GLCE, PINK1, CLIC4, GPM6A, RAB32, LY96, SERPINA3, NDP, ALOX5AP, RSRP1, S100P, SESN1, NFASC, CD9, SAT1, TOM1L1, GNAS,
SEL1L3, RHOBTB3, FAM162A, TRIM22, CLU, EIF4G3, ADAMDEC1, MAP7, SOSTDC1, GSN, PTER, PTPN13, TPD52L1, TRPS1, ELL2

Set: CMAP-PRISM-1B-NR
